Gene set: BRD-K12867552_THM-I-94_PC3_6.0_h_10.0_um
Species: Homo sapiens
Database: Harmonizome dataset LINCS L1000 CMAP Signatures of Differentially Expressed Genes for Small Molecules
Set type: small molecule perturbation
Association: gene-small molecule associations by differential expression of gene following small molecule perturbation
Measurement: gene expression by L1000 assay

Increased expression (118):
- 1060P11.3
- ADRB2 (adrenoceptor beta 2)
- ALAS1 (5'-aminolevulinate synthase 1)
- ANXA6 (annexin A6)
- ATF3 (activating transcription factor 3)
- ATP6V0D1 (ATPase H+ transporting V0 subunit d1)
- ATP6V1D (ATPase H+ transporting V1 subunit D)
- BAMBI (BMP and activin membrane bound inhibitor)
- BBLN (bublin coiled coil protein)
- BLVRA (biliverdin reductase A)
- BSG (basigin (Ok blood group))
- CA2 (carbonic anhydrase 2)
- CALM1 (calmodulin 1)
- CAP1 (cyclase associated actin cytoskeleton regulatory protein 1)
- CCND3 (cyclin D3)
- CD47 (CD47 molecule)
- CD55 (CD55 molecule (Cromer blood group))
- CD9 (CD9 molecule)
- CDKN1A (cyclin dependent kinase inhibitor 1A)
- CDKN1C (cyclin dependent kinase inhibitor 1C)
- CITED2 (Cbp/p300 interacting transactivator with ED-rich tail 2)
- CLDND1 (claudin domain containing 1)
- CORO1A (coronin 1A)
- CSRP1 (cysteine and glycine rich protein 1)
- CTSA (cathepsin A)
- DCN (decorin)
- DHCR7 (7-dehydrocholesterol reductase)
- DKK3 (dickkopf Wnt signaling pathway inhibitor 3)
- DNAJB1 (DnaJ heat shock protein family (Hsp40) member B1)
- DPYSL2 (dihydropyrimidinase like 2)
- DSTN (destrin, actin depolymerizing factor)
- DUSP6 (dual specificity phosphatase 6)
- EFHD1 (EF-hand domain family member D1)
- ENAH (ENAH actin regulator)
- EPB41L2 (erythrocyte membrane protein band 4.1 like 2)
- FADS3 (fatty acid desaturase 3)
- FAM50A (family with sequence similarity 50 member A)
- FBP1 (fructose-bisphosphatase 1)
- FDFT1 (farnesyl-diphosphate farnesyltransferase 1)
- GADD45B (growth arrest and DNA damage inducible beta)
- GATA6 (GATA binding protein 6)
- GLRX (glutaredoxin)
- GOLGA7 (golgin A7)
- GPD1L (glycerol-3-phosphate dehydrogenase 1 like)
- GRHPR (glyoxylate and hydroxypyruvate reductase)
- GRN (granulin precursor)
- GSN (gelsolin)
- GUK1 (guanylate kinase 1)
- HGF (hepatocyte growth factor)
- HMOX1 (heme oxygenase 1)
- HSPA1A (heat shock protein family A (Hsp70) member 1A)
- HSPA6 (heat shock protein family A (Hsp70) member 6)
- ID2 (inhibitor of DNA binding 2)
- IDI1 (isopentenyl-diphosphate delta isomerase 1)
- IER5 (immediate early response 5)
- IFI27 (interferon alpha inducible protein 27)
- IFI6 (interferon alpha inducible protein 6)
- IFIT1 (interferon induced protein with tetratricopeptide repeats 1)
- IFNGR1 (interferon gamma receptor 1)
- IL32 (interleukin 32)
- INSIG1 (insulin induced gene 1)
- IQGAP2 (IQ motif containing GTPase activating protein 2)
- IRF7 (interferon regulatory factor 7)
- ISG15 (ISG15 ubiquitin like modifier)
- ITM2C (integral membrane protein 2C)
- LGMN (legumain)
- LPIN1 (lipin 1)
- LTA4H (leukotriene A4 hydrolase)
- MAP1LC3B (microtubule associated protein 1 light chain 3 beta)
- METRN (meteorin, glial cell differentiation regulator)
- MGST3 (microsomal glutathione S-transferase 3)
- MLF1 (myeloid leukemia factor 1)
- MMP1 (matrix metallopeptidase 1)
- MMP7 (matrix metallopeptidase 7)
- MT1X (metallothionein 1X)
- MXRA7 (matrix remodeling associated 7)
- NDUFV1 (NADH:ubiquinone oxidoreductase core subunit V1)
- NEU1 (neuraminidase 1)
- NOSIP (nitric oxide synthase interacting protein)
- NPC1 (NPC intracellular cholesterol transporter 1)
- OSBPL8 (oxysterol binding protein like 8)
- PAPSS2 (3'-phosphoadenosine 5'-phosphosulfate synthase 2)
- PDE6D (phosphodiesterase 6D)
- PLA2G15 (phospholipase A2 group XV)
- PLAAT3 (phospholipase A and acyltransferase 3)
- PMAIP1 (phorbol-12-myristate-13-acetate-induced protein 1)
- PRKAR2B (protein kinase cAMP-dependent type II regulatory subunit beta)
- PRKCA (protein kinase C alpha)
- PRKCD (protein kinase C delta)
- PRSS2 (serine protease 2)
- PSMB9 (proteasome 20S subunit beta 9)
- PTPN1 (protein tyrosine phosphatase non-receptor type 1)
- RAB11FIP1 (RAB11 family interacting protein 1)
- RAD9A (RAD9 checkpoint clamp component A)
- RAP1GAP (RAP1 GTPase activating protein)
- RHOB (ras homolog family member B)
- RPS6KA1 (ribosomal protein S6 kinase A1)
- RSRP1 (arginine and serine rich protein 1)
- SC5D (sterol-C5-desaturase)
- SCPEP1 (serine carboxypeptidase 1)
- SGK1 (serum/glucocorticoid regulated kinase 1)
- SLC12A2 (solute carrier family 12 member 2)
- SLC1A1 (solute carrier family 1 member 1)
- SRGN (serglycin)
- SSR4 (signal sequence receptor subunit 4)
- STK17A (serine/threonine kinase 17a)
- TBPL1 (TATA-box binding protein like 1)
- TIPARP (TCDD inducible poly(ADP-ribose) polymerase)
- TLE1 (TLE family member 1, transcriptional corepressor)
- TLE4 (TLE family member 4, transcriptional corepressor)
- TNFAIP3 (TNF alpha induced protein 3)
- TOB1 (transducer of ERBB2, 1)
- TPM2 (tropomyosin 2)
- TST (thiosulfate sulfurtransferase)
- TUBA1A (tubulin alpha 1a)
- TUBB2A (tubulin beta 2A class IIa)
- WIPI1 (WD repeat domain, phosphoinositide interacting 1)
- WLS (Wnt ligand secretion mediator)

Decreased expression (38):
AGR2 ALDH3A1 C2CD5 C6orf62 CA12 CCND1 CHST2 CXCL8 CYP24A1 DKK1 EIF5A EPCAM EREG FOSL1 GABPB1 GALNT12 GAS2 GPX2 JADE2 KEAP1 KRT15 KYNU LTF MARCKS NRIP1
NUP62 PLOD2 POSTN PTGES PTPRN2 RRS1 RUNX1T1 SUV39H1 TCERG1 UBE2E3 UPK1B USP22 ZHX2
